Organism: Homo sapiens
Source: Enrichr library LINCS L1000 Chem Pert
Set type: genes differentially expressed after treatment with a drug or compound
Resource: https://clue.io/

Up-regulated or higher (42):
- BMP15 (bone morphogenetic protein 15)
- HHLA1 (HHLA1 neighbor of OC90)
- INVS (inversin)
- HFE (homeostatic iron regulator)
- NR0B2 (nuclear receptor subfamily 0 group B member 2)
- CIB2 (calcium and integrin binding family member 2)
- ATP2B4 (ATPase plasma membrane Ca2+ transporting 4)
- FLJ42627 (uncharacterized LOC645644)
- DAP (death associated protein)
- AASS (aminoadipate-semialdehyde synthase)
- TOX (thymocyte selection associated high mobility group box)
- APOOL (apolipoprotein O like)
- GPX3 (glutathione peroxidase 3)
- ERLIN1 (ER lipid raft associated 1)
- RNF34 (ring finger protein 34)
- HNRNPM (heterogeneous nuclear ribonucleoprotein M)
- PTK2B (protein tyrosine kinase 2 beta)
- DDB2 (damage specific DNA binding protein 2)
- BCR (BCR activator of RhoGEF and GTPase)
- CLCNKB (chloride voltage-gated channel Kb)
- NR0B1 (nuclear receptor subfamily 0 group B member 1)
- DCUN1D4 (defective in cullin neddylation 1 domain containing 4)
- DOCK6 (dedicator of cytokinesis 6)
- H1-10 (H1.10 linker histone)
- HTR5A (5-hydroxytryptamine receptor 5A)
- DTNA (dystrobrevin alpha)
- HAVCR1 (hepatitis A virus cellular receptor 1)
- NOX4 (NADPH oxidase 4)
- MYCBP (MYC binding protein)
- ATP6V0A2 (ATPase H+ transporting V0 subunit a2)
- CALU (calumenin)
- CDHR1 (cadherin related family member 1)
- CEP97 (centrosomal protein 97)
- SNAP25 (synaptosome associated protein 25)
- DR1 (down-regulator of transcription 1)
- CXCR5 (C-X-C motif chemokine receptor 5)
- ASB8 (ankyrin repeat and SOCS box containing 8)
- SPICE1 (spindle and centriole associated protein 1)
- ARHGAP25 (Rho GTPase activating protein 25)
- ATAD2 (ATPase family AAA domain containing 2)
- EEF1E1 (eukaryotic translation elongation factor 1 epsilon 1)
- XBP1 (X-box binding protein 1)

Down-regulated or lower (36):
ACSBG1, ADM, ATG13, CADM1, CALHM2, CAPZB, CDC14B, CDC40, CEBPB, CLN3, COQ8A, CYLD, ENPP1, ETHE1, FAT1, FZD7, GATA1, GRN, HBB, HDGFL3, HGD, HLA-DRA, HLTF, ID2, IER3IP1,
IGFBP1, KCNK5, MYCBP2, NOP14-AS1, SKIC2, SPEN, TBPL1, TMEM230, ZNF862, ZSCAN12, ZSCAN16

Set: CPC007 A375 6H-ncgc00188537-01-10.0
